Gene list: Roxadustat_NCI-H661
Species: Homo sapiens
Database: Harmonizome dataset Tahoe Therapeutics Tahoe 100M Perturbation Atlas
Description: Roxadustat perturbation in NCI-H661 cell line (Tahoe Therapeutics)
Set type: drug perturbation
Association: gene-drug perturbation associations by differential expression of gene following drug perturbation
Measurement: gene expression by RNA-seq

Increased expression (100):
COL5A2 COL11A1 ITGAV CDH10 COL3A1 ERBB4 HSP90AB1 UACA ADGRL2 HNRNPA2B1 RBMS3 CDH6 PGK1 IMMP2L AHNAK HSP90AA1 KDM3A LDHA UBR5 HNRNPH1 THBS1 FNDC3B EIF4G2 SMYD3 PCDH9
SMG1 USP25 NPM1 ZEB2 ZC3HAV1 PCLO NTM FN1 SEMA3C ENO1 CALR TRPS1 YWHAZ DDAH1 CKAP5 CLTC RAI1 SYNCRIP MYL6 YES1 UPP1 LRMDA KIF5B AGTPBP1 SPTBN1
BRMS1L KPNA2 NEBL TRIP12 IVNS1ABP DSCAM ZNF292 HNRNPU EGLN1 PDIA6 IGF2BP3 SAMD4A ARHGAP5 UBQLN1 STAT1 ARFGEF2 ATAD2 DDX5 ZNF608 SRSF11 DOCK5 CDC42BPA RPL7A OS9 POU3F2
RPS24 RPL5 DYNC1H1 SUN1 PTK2 ADAM9 EXT1 HDAC9 ZMYM2 ANKRD33B ARCN1 BMPR1A TMSB10 EZH2 TENM3 CALU SEC24B DYNC2H1 HMGN2 ZNF451 REV3L NR2F1 NDRG1 EWSR1 RPL12

Decreased expression (100):
FBXO11 PFN1 SRP54 BACH2 NFKBIA MDK HSP90B1 ZFAND3 PPDPF LYST PEG10 TRIO ATP5F1B PHIP RPL35A HCN1 RTN4 HMGB1 ENAH MTF2 UBE2K GAPDH ZFPM2 ARL13B AKAP13
GLG1 EPRS1 TSC22D2 LHFPL6 MED13L DYNC1I2 SRPK2 KIF1B BRDT PDE3A MKI67 KIF2A GNAS PRRC2C FNIP1 RBM20 IWS1 PSMA7 NUP58 FSCN1 GAB2 RPL23 CTNNA2 YBX1 YY1
ARID1A EVI5 PLEKHA5 KMT2C RPS8 MARK2 FAM168B ANXA2 TLK2 DENND4A SNX6 PNPLA8 USP14 KMT2A TOP2A UBE2R2 MCTP1 MRPS6 PUM1 WASF2 SBNO1 RAD51B TARS1 KDM5B PRKD1
MED4 VMP1 CUX1 LUC7L3 FAM177A1 PDS5B ELF2 HECTD4 TAOK1 ZFP36L1 SYNE2 MAP3K2 UBB EIF2A RDX PARD3B BCAS3 RPL28 SLC39A10 EIF5B RASAL2 PACS1 APLP2 CITED2 CMSS1
